Organism: Homo sapiens
Source: Harmonizome dataset CMAP Signatures of Differentially Expressed Genes for Small Molecules
Set type: small molecule perturbation
Association: gene-small molecule associations by differential expression of gene following small molecule perturbation
Measurement: gene expression by microarray

Increased expression (99):
- ABCA8 (ATP binding cassette subfamily A member 8)
- ABHD8 (abhydrolase domain containing 8)
- ADAM22 (ADAM metallopeptidase domain 22)
- ADH6 (alcohol dehydrogenase 6 (class V))
- ADRB1 (adrenoceptor beta 1)
- AMACR (alpha-methylacyl-CoA racemase)
- ARHGAP26 (Rho GTPase activating protein 26)
- ARNT2 (aryl hydrocarbon receptor nuclear translocator 2)
- BMERB1 (bMERB domain containing 1)
- CD59 (CD59 molecule (CD59 blood group))
- CD68 (CD68 molecule)
- CFTR (CF transmembrane conductance regulator)
- CLCA1 (chloride channel accessory 1)
- CLIC2 (CLIC family member 2)
- COL10A1 (collagen type X alpha 1 chain)
- COL6A1 (collagen type VI alpha 1 chain)
- CPN2 (carboxypeptidase N subunit 2)
- CREBBP (CREB binding lysine acetyltransferase)
- CWH43 (cell wall biogenesis 43 C-terminal homolog)
- CYB5R2 (cytochrome b5 reductase 2)
- CYP2C9 (cytochrome P450 family 2 subfamily C member 9)
- DAPK2 (death associated protein kinase 2)
- DDX4 (DEAD-box helicase 4)
- DRD1 (dopamine receptor D1)
- DUSP4 (dual specificity phosphatase 4)
- EDDM3B (epididymal protein 3B)
- EPO (erythropoietin)
- EXT1 (exostosin glycosyltransferase 1)
- FBXO40 (F-box protein 40)
- FGFR3 (fibroblast growth factor receptor 3)
- GABARAPL3 (GABA type A receptor associated protein like 3 (pseudogene))
- GAD1 (glutamate decarboxylase 1)
- GRIA3 (glutamate ionotropic receptor AMPA type subunit 3)
- GUCY1A1 (guanylate cyclase 1 soluble subunit alpha 1)
- HDGFL3 (HDGF like 3)
- HESX1 (HESX homeobox 1)
- HEYL (hes related family bHLH transcription factor with YRPW motif like)
- HOXB1 (homeobox B1)
- HSPA12A (heat shock protein family A (Hsp70) member 12A)
- IFT22 (intraflagellar transport 22)
- IL13 (interleukin 13)
- INTS1 (integrator complex subunit 1)
- INTS15 (integrator complex subunit 15)
- KCNJ5 (potassium inwardly rectifying channel subfamily J member 5)
- L3MBTL1 (L3MBTL histone methyl-lysine binding protein 1)
- LAMC3 (laminin subunit gamma 3)
- LOC57399
- LOC730101 (uncharacterized LOC730101)
- MAGEC3 (MAGE family member C3)
- MAP3K6 (mitogen-activated protein kinase kinase kinase 6)
- MAPT (microtubule associated protein tau)
- MCAM (melanoma cell adhesion molecule)
- MORC1 (MORC family CW-type zinc finger 1)
- MS4A2 (membrane spanning 4-domains A2)
- MSX2 (msh homeobox 2)
- NFIB (nuclear factor I B)
- NFKBIB (NFKB inhibitor beta)
- NHLH2 (nescient helix-loop-helix 2)
- NKX3-2 (NK3 homeobox 2)
- NNMT (nicotinamide N-methyltransferase)
- NPR1 (natriuretic peptide receptor 1)
- NPY (neuropeptide Y)
- OAS1 (2'-5'-oligoadenylate synthetase 1)
- OAS3 (2'-5'-oligoadenylate synthetase 3)
- PEX16 (peroxisomal biogenesis factor 16)
- PKP2 (plakophilin 2)
- PKP3 (plakophilin 3)
- PLAAT3 (phospholipase A and acyltransferase 3)
- PMEPA1 (prostate transmembrane protein, androgen induced 1)
- PPP1R2C (PPP1R2 family member C)
- PPP2R3A (protein phosphatase 2 regulatory subunit B''alpha)
- PRDM14 (PR/SET domain 14)
- PRO2964
- PSG5 (pregnancy specific beta-1-glycoprotein 5)
- QPCTL (glutaminyl-peptide cyclotransferase like)
- RASSF8 (Ras association domain family member 8)
- RIMBP2 (RIMS binding protein 2)
- RUFY3 (RUN and FYVE domain containing 3)
- SAGE1 (sarcoma antigen 1)
- SIGLEC8 (sialic acid binding Ig like lectin 8)
- SIX3 (SIX homeobox 3)
- SLC11A1 (solute carrier family 11 member 1)
- SMPD1 (sphingomyelin phosphodiesterase 1)
- SRPX2 (sushi repeat containing protein X-linked 2)
- TACR1 (tachykinin receptor 1)
- TFAP2A (transcription factor AP-2 alpha)
- TIMP2 (TIMP metallopeptidase inhibitor 2)
- TLE1 (TLE family member 1, transcriptional corepressor)
- TOP6BL (TOP6B like initiator of meiotic double strand breaks)
- TRAPPC9 (trafficking protein particle complex subunit 9)
- TRIM10 (tripartite motif containing 10)
- TRIM29 (tripartite motif containing 29)
- TRIM3 (tripartite motif containing 3)
- TRO (trophinin)
- ULBP1 (UL16 binding protein 1)
- WNT8B (Wnt family member 8B)
- ZFHX3 (zinc finger homeobox 3)
- ZNF362 (zinc finger protein 362)
- ZSWIM1 (zinc finger SWIM-type containing 1)

Decreased expression (97):
- HPCA (hippocalcin)
- CEP295 (centrosomal protein 295)
- PITPNM1 (phosphatidylinositol transfer protein membrane associated 1)
- ZNF16 (zinc finger protein 16)
- ZNF480 (zinc finger protein 480)
- GTF2A1 (general transcription factor IIA subunit 1)
- FAM204A (family with sequence similarity 204 member A)
- FOXO4 (forkhead box O4)
- MYO1E (myosin IE)
- HROB (homologous recombination factor with OB-fold)
- CBX8 (chromobox 8)
- LY6G6C (lymphocyte antigen 6 family member G6C)
- ZNF492 (zinc finger protein 492)
- TLR4 (toll like receptor 4)
- VN1R1 (vomeronasal 1 receptor 1)
- PITX2 (paired like homeodomain 2)
- CDY1 (chromodomain Y-linked 1)
- ZNF10 (zinc finger protein 10)
- EMILIN2 (elastin microfibril interfacer 2)
- APOBEC2 (apolipoprotein B mRNA editing enzyme catalytic subunit 2)
- TCTN2 (tectonic family member 2)
- PADI2 (peptidyl arginine deiminase 2)
- PDE12 (phosphodiesterase 12)
- YOD1 (YOD1 deubiquitinase)
- PDPR (pyruvate dehydrogenase phosphatase regulatory subunit)
- AOPEP (aminopeptidase O (putative))
- PPIP5K1 (diphosphoinositol pentakisphosphate kinase 1)
- ALDOAP2 (ALDOA pseudogene 2)
- SLC20A2 (solute carrier family 20 member 2)
- CFAP69 (cilia and flagella associated protein 69)
- TMEM53 (transmembrane protein 53)
- BGLAP (bone gamma-carboxyglutamate protein)
- INCENP (inner centromere protein)
- STRN (striatin)
- OXCT2 (3-oxoacid CoA-transferase 2)
- BIRC3 (baculoviral IAP repeat containing 3)
- FKBP9 (FKBP prolyl isomerase 9)
- NNAT (neuronatin)
- CCRL2 (C-C motif chemokine receptor like 2)
- MREG (melanoregulin)
- CROT (carnitine O-octanoyltransferase)
- STAP1 (signal transducing adaptor family member 1)
- PRB3 (proline rich protein BstNI subfamily 3)
- CLIP2 (CAP-Gly domain containing linker protein 2)
- MCPH1 (microcephalin 1)
- SLAMF7 (SLAM family member 7)
- MAPKBP1 (mitogen-activated protein kinase binding protein 1)
- ACTR8 (actin related protein 8)
- TSC22D4 (TSC22 domain family member 4)
- BTF3P11 (basic transcription factor 3 pseudogene 11)
- TXLNG (taxilin gamma)
- PPP4R3B (protein phosphatase 4 regulatory subunit 3B)
- ZNF385D (zinc finger protein 385D)
- SCG5 (secretogranin V)
- THBS3 (thrombospondin 3)
- PADI1 (peptidyl arginine deiminase 1)
- NOL10 (nucleolar protein 10)
- FDXR (ferredoxin reductase)
- FOXN2 (forkhead box N2)
- GZMK (granzyme K)
- CD34 (CD34 molecule)
- H1-5 (H1.5 linker histone, cluster member)
- DNAH17 (dynein axonemal heavy chain 17)
- SCYL2 (SCY1 like pseudokinase 2)
- H3C10 (H3 clustered histone 10)
- ZNF354A (zinc finger protein 354A)
- ARR3 (arrestin 3)
- AIM2 (absent in melanoma 2)
- LIG4 (DNA ligase 4)
- IBSP (integrin binding sialoprotein)
- HOXB9 (homeobox B9)
- APOBEC3C (apolipoprotein B mRNA editing enzyme catalytic subunit 3C)
- LOC100286895 (cell division cycle 27 homolog pseudogene)
- NTN1 (netrin 1)
- C4BPA (complement component 4 binding protein alpha)
- TRPS1 (transcriptional repressor GATA binding 1)
- KRT8P12 (keratin 8 pseudogene 12)
- GTF2H2B (general transcription factor IIH subunit 2B (pseudogene))
- CCDC71 (coiled-coil domain containing 71)
- KIF24 (kinesin family member 24)
- HDAC7 (histone deacetylase 7)
- SKA1 (spindle and kinetochore associated complex subunit 1)
- DDX31 (DEAD-box helicase 31)
- SH3BGR (SH3 domain binding glutamate rich protein)
- CDK20 (cyclin dependent kinase 20)
- GNG4 (G protein subunit gamma 4)
- SLC2A9 (solute carrier family 2 member 9)
- QSER1 (glutamine and serine rich 1)
- MFSD11 (major facilitator superfamily domain containing 11)
- MUC2 (mucin 2, oligomeric mucus/gel-forming)
- SYNDIG1 (synapse differentiation inducing 1)
- ZNF675 (zinc finger protein 675)
- FRS3 (fibroblast growth factor receptor substrate 3)
- KPNA5 (karyopherin subunit alpha 5)
- ZNF442 (zinc finger protein 442)
- PRICKLE3 (prickle planar cell polarity protein 3)
- LIMD2 (LIM domain containing 2)

Gene list: xamoterol-3064
